Gene set: PRDM9
Species: Homo sapiens
Database: Harmonizome dataset CM4AI KOLF21J CRISPRi Gene Perturbation Atlas
Description: PR domain containing 9. The PR domain is a protein-protein interaction module of about 100 amino acids. PR domain-containing proteins, such as PRDM9, are often involved in transcriptional regulation (Jiang and Huang, 2000 [PubMed 10668202]).[supplied by OMIM, Mar 2008] (NCBI Entrez Gene Database, 56979)
Set type: gene perturbation
Association: gene-gene perturbation associations by differential expression of gene A following perturbation of gene B
Measurement: gene expression by RNA-seq

Increased expression (271):
TSHZ1 ABCA12 TNFRSF19 MUC22 CCL27 PAG1 IL16 ANKRD63 RASD2 DRD2 PCDHGA2 SLC2A7 NTRK2 VTCN1 CPLX4 FABP12 ITIH6 LVRN MYCT1 OLIG1 CSTL1 ANXA9 HGD SLC51B BTN1A1
CALR3 SPEGNB AANAT ELFN2 KCNC2 SCEL BAHCC1 YIPF7 NFATC3 OR10A2 H3C8 APLN CXorf65 CABS1 H4C14 PEX16 FAM90A1 RRAD UNC13C CIBAR2 LAPTM5 EQTN FAM180B COLEC10 GPR52
IZUMO3 CD19 KICS2 ZNG1A THAP8 MUC6 TPBGL C6orf58 TMEM217 KIF1C-AS1 FAM240A SHISA7 TNS4 FAM89B SPATA31H1 TCP11 LGI1 MISP C1orf141 CACNG1 C20orf204 GDNF RSPO1 GABRA5 ASPA
DIRAS3 CD8B2 ADAMTSL5 MOV10L1 PTGER1 C3orf22 TRPC7 ABCA9 GATA2 GATA5 RNF186 LTF SOAT2 HBG1 TAS1R1 PTH IL1R1 ZNF705D MAGIX MGAM LOC107986837 ELOVL3 IQCF1 EIF2S3B AVPR1B
OR52K2 BDKRB2 RASD1 MCHR1 VCX3A PGA3 CAPN8 PHF24 ARL5C PTPRC DERPC GGT5 IL12RB1 HDC ZNF174 SEPTIN2 TMEM275 FOSL2 BBS5 SEMA3G SCIMP SPATS1 REC114 TLR4 CXCL16
CATSPER3 ANXA10 FCGR2A CLIP4 FOXL1 KCNJ15 MYH7B DNAJC22 TSPAN32 TRHR SLC38A3 NPPA OR4D2 A3GALT2 PEG10 ZNF703 HMGB4 FZD1 NYX GXYLT2 MT1E LST1 KLF2 SLITRK1 FADS1
PHYHD1 POU3F2 C9orf50 OPRK1 CTSS RNASE11 GOLGA6A GOLGA6D SERINC4 ENTPD2 IL19 LRRK2 UTS2R PTPN20 PPIF KLF1 TAS2R50 CLDN34 OTOP2 UBQLNL ZDHHC11B S100A14 KCNS2 CRYBB2 CLRN2
CTAGE4 PRH2 ANKRD53 EMCN LOC105378220 SMPD3 HIC1 C5orf46 LOXL4 PPP3CA B3GNT3 PASD1 IRX1 SRD5A2 IRX2 GJC2 STAP1 GALP FXYD3 TWIST1 LHX1 CEACAM20 ANGPTL2 CFB AMELX
TMEM86A NOS1 PHOX2A OR14A16 ADH6 TUBAL3 CAPS MSLN LRRC31 LAMB3 DIDO1 GCNT2 HMX3 TMPRSS13 BMP3 RSPH9 PGLS ETNPPL CHRFAM7A KASH5 ZCRB1 SULT4A1 PLD3 INSYN2B PTPRN
ANKRD7 ADGRD1 NAT2 SPARC C1QTNF7 HES3 MAU2 SKAP1 ZNF879 FBXW2 DDX49 STEAP1 CUL2 TSEN34 IKBIP RNF146 ZNF69 STRBP SCML1 LRRIQ1 C8orf33 ARFIP2 BORA DUSP14 WDR82
POU6F1 ADGRG5 PRCP FIGN HDAC5 TMEM102 NRG3 BCL7B TIMP1 SPRTN TMEM127 IGLON5 AKT1S1 ASCC1 PLOD3 FAM47E LINGO1 STUM RAD18 THOC5 FGF13

Decreased expression (130):
SH2D3A, GLDN, NPIPA5, UNC5A, NPY5R, TP63, TOMM20L, MCOLN3, SPAG6, DRC2, C1QTNF1, UPK3A, MED23, NPFF, USP50, EXOC3L1, C3orf49, HSPB2, NBPF8, LRRTM1, FAM114A2, FLYWCH2, F2, AIFM3, ITIH5,
IL17RA, BTBD19, RBP2, CROCC, RARRES2, SHISA3, SLC16A11, GTF2H2C, GSC, KRT7, ASAP2, KLB, PLET1, PNLIPRP2, POLR1G, CCDC184, SCARF1, SPEF1, SMIM17, SYNPO2, TAFA3, FLRT3, INSL3, FUBP3, H4C2,
TMEM165, C17orf114, TSPAN7, CDC20B, CNTN3, CLIC2, PSMD2, SMKR1, ZBTB22, UBL7, PARVG, MBOAT1, PABIR1, C18orf54, PKP2, ASB13, ARHGAP23, GPR18, CLDN23, ALDH1L1, VILL, ZFP3, NPR1, FNTB, SHPRH,
MBD5, ATF5, SLC19A3, FZD6, EFCAB5, ZNF710, BRWD3, TMEM220, WDR35, MAP2K2, PIAS4, MYL6B, SLC2A3, IGDCC3, CCND1, MSN, H3C2, JPH4, ERGIC3, MGAT5B, GTPBP1, AGBL2, OAZ1, ATG5, ZFAND2A,
MAP7D2, BEND3, AK8, R3HCC1L, GK, C2orf68, RABL3, NOPCHAP1, C22orf15, SLC6A9, CNEP1R1, COL8A1, GSN, ATE1, PRKD1, ILDR1, GGACT, CHP2, CA13, RGS5, IRGQ, PCMT1, P3H4, JADE1, CCT7,
TMEM255B, SESN3, TBC1D22B, CRIPTO, DAZAP1
